ARSA
Homo sapiens, Harmonizome dataset CM4AI KOLF21J CRISPRi Gene Perturbation Atlas

arylsulfatase A. The protein encoded by this gene hydrolyzes cerebroside sulfate to cerebroside and sulfate. Defects in this gene lead to metachromatic leucodystrophy (MLD), a progressive demyelination disease which results in a variety of neurological symptoms and ultimately death. Alternatively spliced transcript variants have been described for this gene. [provided by RefSeq, Dec 2010] (NCBI Entrez Gene Database, 410)

Set type: gene perturbation
Association: gene-gene perturbation associations by differential expression of gene A following perturbation of gene B
Measurement: gene expression by RNA-seq

Increased expression (233):
DNAJC5B, HGD, PNMA5, CASP4, PCDHGB3, KCNJ1, FOLR3, SIGLEC7, XCL1, XCL2, NDST4, CELA3B, PRSS41, ENAM, NPAP1, FGD2, CTRC, LIPH, XAF1, IGFL3, BSND, CX3CL1, RSPO3, MYOM3, KRT72,
ATOH7, VSX1, TAS2R10, PRDM13, MYO1G, LDHC, ABCA6, FAM9B, CRYGN, LGI1, MAGED4, LIM2, ALPK2, TRIM77, UBE2U, NRROS, BSX, GUCY2F, PCDH8, LCN12, KIAA1755, WASL-DT, SMLR1, BDKRB1, GCSAM,
ZNF705G, ABCA8, GATA3, MSGN1, PCDHGC5, MFRP, MT3, CES4A, SPATS1, CPNE8-AS1, H2BK1, CCDC197, CFAP107, TEX13C, GARIN6, SPACDR, SMIM40, STING1, TAS1R3, ARHGAP15, WNT11, LOC124906892, VIT, GGTLC1, PCDHA8,
FOXD1, RAB44, PRB1, ZNF99, IL31RA, MSX2, NHLRC1, TARM1, PTH, C9, SASH3, ATP2B3, PRR18, CREB3L3, AMY2A, BHLHA9, SELPLG, PLA2G12B, SOSTDC1, AMER2, SLC38A3, CD28, FITM1, CHRM4, OR56B1,
RHAG, PLGLB2, SIAH3, HBE1, AQP6, RTN4RL1, PSORS1C1, NUTM2B, GFI1B, KRT15, CYBB, PDCD1, DNAJC22, A3GALT2, FZD1, CHRNA2, EREG, ACKR2, CARD6, HOXA4, NPHS2, DEFB135, SERPINB8, TGM5, CLEC2B,
MUC17, TBC1D10C, TXNDC2, TTC9B, ENTPD8, GOLGA8N, SCIN, SULT2A1, RNASE6, BCL2A1, CCDC27, MNX1, NRGN, MAGEC3, PCDHGA4, SDSL, PPP1R3A, HHLA2, TAS2R46, CXCR6, PLA2G1B, GAS2L2, RP1, TPGS2, TM4SF19,
GGN, MCCD1, ZNF629, PRKACA, VPS45, POLRMT, IL32, RAI14, PCDH12, PSME2, GABRA2, LDLRAD4, SUMO4, SSX2IP, EXOSC6, CCDC74A, RPL11, ZNF793, SAXO2, VDAC3, SAMHD1, SFT2D2, ASB18, IQCN, RBFA,
SETD9, GADD45GIP1, SHCBP1, HERC6, PARP2, AMBP, FPR1, TMEM97, C1orf202, CARMIL3, CYP27B1, PENK, UBE2L5, WBP4, DNAJC5, AZGP1, WFDC9, RNF121, ATG2B, VEGFD, KTI12, ZNF837, COX6B1, TIGD5, TMTC4,
ADGRB3, SCN5A, CASP6, DRC10, PAFAH2, FST, MRPL41, CCT6B, PRC1, MAFB, ARPC1B, BCL11A, H2BC14, STT3B, HADHA, CYB5R4, KIAA0319L, CLC, MCRS1, KHDC1, DPYSL2, ODR4, TMED6, IFI27, KLHL26,
E2F5, RAB22A, NCAPH, EBF4, C2orf72, PFKFB1, RAMP1, TMEM61

Decreased expression (112):
GSDMA SLC11A1 TLR5 POF1B TCEA3 PSD ADAM20 LRRC61 MRC1 ELFN2 GABRD GLIPR1L2 SLC26A4 PADI1 CSAG3 NEU4 LOC112694756 MEPE NOTCH2NLB PCDHAC1 KLHL17 CFAP141 IL16 NXPH4 ZEB2
SPHKAP TMEM217 FBXL22 CRISPLD1 CDH9 PSTPIP1 TAP2 ECE2 ABHD18 KCNJ4 ANKRD13B SMAD5 PRPS1 WBP2NL SLA2 RBM28 TTC4 PCGF2 PLXDC2 NCAPG2 TMSB4X WDR43 IGFBPL1 HLA-DRB1 PGF
KCNIP1 SLC2A6 UQCC6 GDPD4 H2AC25 CD96 DNAJC28 KCNJ8 NAP1L5 MEP1B NIBAN3 TAF4 ATP5F1A ELL3 UIMC1 NFKB2 CPSF4 NLK COIL ADCY3 LRGUK AKAP14 TMEM150B REC114 KRT86
CDH24 YPEL4 LRRTM2 CRYAB TNS1-AS1 WDR4 ZNF79 LRRC42 NUP88 TBX10 PRXL2A PYCR2 COL4A4 RANBP6 PDE8B DSP CLGN DMGDH NKIRAS1 HPS1 BTD UPF3B MED16 RBM47 KIF26A
ZNF189 ZNF749 RGS5 NBEAL1 TRIM41 YTHDC2 TRIP11 MBNL1 PON2 TRMT2A ETV1 HUWE1
